Organism: Mus musculus
Source: BioGRID ORCS
Library: Brie (mouse) (CRISPRn, knockout, Cas9)
Format: Pool, phenotype screen
Genes scored: 20144
Analysis: Log2 Fold Change (L2FC)
Hit criterion: Score.1 (p-Value) > 2.58 AND Score.2 (Log2FC) > 0.0
Study: McLellan LK (2021), PMID 33513212

Hits (9):
- Xbp1 (X-box binding protein 1): p-Value 6.09
- Ifnb1 (interferon beta 1, fibroblast): p-Value 5.51
- Il6 (interleukin 6): p-Value 5.26
- Sars1 (seryl-tRNA synthetase 1): p-Value 2.95
- Dad1 (defender against cell death 1): p-Value 2.83
- Tnf (tumor necrosis factor): p-Value 2.81
- Dsg2 (desmoglein 2): p-Value 2.73
- Atp6v0c (ATPase, H+ transporting, lysosomal V0 subunit C): p-Value 2.68
- Cul4b (cullin 4B): p-Value 2.58

Screen: Decreased binding of bacteria in IMCD-3, Escherichia coli (str. UTI89) 150.0 MOI
KO of hit genes results in decreased binding of uropathogenic Escherichia coli to kidney cells  in vitro
Cells: IMCD-3 (renal medulla cell line)
Setup: Bacteria Exposure, 75 Minutes, Escherichia coli (str. UTI89) 150.0 MOI
Phenotype: response to bacteria
